Gene set: Gabapentin-100 mg/kg in Water-Rat-Heart-3d
Species: Rattus norvegicus
Database: Enrichr library DrugMatrix
Set type: genes differentially expressed in rat or human cells and tissues after a compound
Resource: https://ntp.niehs.nih.gov/drugmatrix/

Up-regulated or higher (305):
Ppfibp1, Sulf2, Trim35, Mdh1, Spsb1, Tmed2, Cav1, Slain2, Tpd52l1, Pdk4, Oxr1, Ppp1cb, Vdac3, Mxd4, Inha, Uqcrc2, Acadl, Tle5, Nfib, Scn7a, Txn1, RGD1561181, Mpdu1, Dennd5a, Htra3,
Actn2, Mrpl43, Glod5, Ccn2, Glul, Tmem50a, Col4a5, Khdc4, Mgp, Stt3b, Kank1, Col4a1, Rhoa, Depp1, Atp5mf, Txndc12, Plcg1, Vdac2, Nedd8, HIAT1, Rcan2, Enc1, Nlgn2, Sub1, Nudt4,
Anxa1, Rps19, Mtarc2, Eif3h, Alpk3, Rps6, Slc25a3, Ndufa3, Tacr1, Plpbp, Mtus1, Tmem14c, Tmed9, Ndel1, Slc4a1ap, Ywhah, Grpel1, Phb2, Tns1, Pacsin2, Ankrd10, Exosc4, Ifngr1, Shmt2, Macroh2a1,
Lum, Alas1, Cpt1b, Pnrc1, Obscn, Wbp1l, Ndufb11, Cidea, Scn1b, Hrg, Arl8b, Fem1b, Adamts1, Tfrc, Myh9, Nnt, Ivns1abp, Plat, Hipk1, Hmga2, Ubr5, Kdelr1, Ube2j2, RGD1564906, Smim3,
Klf9, Fundc1, Tob2, Ppp1r3c, Nudt7, Pon2, Mrfap1, Cdkn1a, Nek9, Stard7, Cept1, Calm2, Ndufa5, Ankrd13c, Sorbs2, Btbd1, Agrn, Sorbs1, Dnajc8, Sh3bgr, Eif5b-ps1, Sparc, Palm2akap2, Csrp3, Cfl1,
Tagln2, Uba2, Poglut3, Arf4, Itpa, Casq2, Pecr, C19h1orf198, Ltbp4, Mrps30, Rpl10a, Tgoln2, Sltm, Lamp1, Egln1, Sod2, Spag9, Acaa2, C1qbp, Psmc1, Ergic1, Fahd2a, Xirp1, Cltc, Cblb,
Hnrnpm, Pdlim1, Rapgef5, Rpl23, Sult1a1, Tcp11l2, Cd36, Btbd10, Tspan12, Pan3, Cdv3l1, Cnn3, Atp5pb, Akt2, Psma4, Popdc2, Lyve1, Ldb3, Inhbe, Pttg1ip, Vps51, Esam, Sh2d3c, Cdkn2c, Nek7,
Marchf6, Snrpel1, Ccdc141, Pnpla2, Fth1, Tfam, Rpl6, Abra, Abi3bp, Ctla2a, Mdh2, Lmcd1, Timm23, Tpt1, Snx5, Prodh1, Jam2, Dyrk2, Abhd8, Cdc50a, Tnks2, Rnasek, Babam2, Tmem252, Gclm,
Enpep, Bpgm, Srsf11, Fkbp5, Wdr13, Pxmp4, Sparcl1, Emc10, Hadh, Ptcd3, Urod, G3bp2, Ppp4r1, Dstn, Ldhal1, Tarbp2, Hnrnpk, Kat2b, Tcp1, Acadm, Cebpd, Atp1b1, Slc7a6, Igfbp5, Atp6v1f,
Ak3, Stmn1, Fam111a, Coq3, Tceal9, Timm8a1, Tcea3, Stradb, Klf6, Bag3, Gask1b, Iars1, Arl2bp, Hspa8, Rnf10, Cnot10, Park7, Dusp11, Dab2ip, Micos10, Rpsa, Serbp1, Ltap1, Slc30a9, Rbm8a,
Rtl8a, Cs, Kdelr2, Per1, Id1, Dync1i2, Cdipt, Fgf9, Vegfa, Cd63, Plaat3, Rack1, Ece1, Stk38, Slco2b1, Psmd2, Pccb, Raly, Ghdc, Use1, Vwf, Ldha, Scn4a, Pcolce, Golga7,
Nme2, Atf3, Postn, Hprt1, Hmgn3, Gc, LOC120101643, Adora3, Decr1, Tmed7, Fgl2, Usp14, Hspe1, Adprhl1, Sec11a, Rtn1, Ppp2ca, Osbpl9, Igfbp3, Sesn1, Ndufb7, Irf2bpl, Stx4, Rbm39, Adamts9,
Pdlim3, Slu7, Dsp, Rbis, Inpp5a

Down-regulated or lower (295):
C20h6orf136, Btf3, S100a16, Prph, Emc2, Fblim1, Ibsp, Ntmt1, Psmd4, Slc6a8, Usp38, Rab3a, Gypc, Kmt2b, Acat1, Ppa1, Col2a1, Mrps35, Rhot1, Ngdn, Bloc1s2, Ndufaf8, Hk1, Pxmp2, Taldo1,
Ppp1r14c, Mcee, Plxnd1, Atp5mc1, Fcf1, Gja1, Usp5, Atp9b, Usf2, Pde4b, Tmem147, Ndufb5, Ptp4a3, Ehd4, Rrad, Mvk, Ndufs7, Rrp7a, Uqcrh, Pcmtd2, Pacsin3, Tnni3, Bsg, Crat, Ctdsp1,
Capn15, Hibadh, Ndufv2, Ivd, Slpi, Atp5f1a, Tmem50b, Mrps24, Cavin2, Ywhag, Slc38a2, Clcn1, Tmem126a, Acads, Lgals3bp, Lypla2, Ndufa10l1, Fabp4, Hopx, Cox7b, Rasl10b, Pole4, Ciapin1, Ccnd2, Gpx3,
Pabir1, Bhlhe41, Sgcb, Trak2, Nit1, Smad5, Slc6a18, Pkdcc, Atp5mc2, Cox8b, Idh3g, Pgls, Echs1, Anapc11, Cisd1, Jup, S100a1, Psma1, Ankrd9, Mrpl41, Pmvk, Cpd, Tpm1, Slc2a4, Cavin3,
Suclg1, Slc25a4, Tubb5, Ciao2b, Ppp1r18, Fhl2, Hspb6, Bola3, Samm50, Mrpl15, Ddit4l, Ppp1ca, Amfr, Pln, Ctsd, Etfb, Cdc5l, Trim72, Puf60, Pfdn1, Mybpc3, Phldb1, Rere, Pxdn, Cox5a,
Atp5f1c, Dlc1, Ciao2a, Iqsec2, Sdhb, Nudt3, Smyd2, Lgals3, Ndufs2, Immt, Pcca, Ckm, Plec, Atp6v1c1, Cavin1, Cxxc5, Brd2, Clk3, Fech, Myadm, Eif2s2, Pklr, Cryab, Chst10, Fitm2,
Card19, Tnni3k, Rarres2, Eef1g, Apoo, Hbs1l, Pitpnb, Atp6v0b, Akr1a1, Rpl29, Rps15, Smpd1, Ube2g1, Lamtor1, Atp5f1d, Dusp2, Maf1, Cox6a2, Atp5mc3, Psmb3, Psmd11, Rpl32, Dhrs11, Adra1b, Pts,
Nipsnap1, Tmem38a, Rangrf, Isg20l1, Ca14, Napa, Pth2r, Vegfb, Alas2, Tbpl1, Popdc1, Kmt5a, G0s2, Sdcbp, Ptgr2, Podxl, Kansl2, Rpl10, Araf, Tnfsf12, Cdc42, Cycs, Ube2z, Mtch2, Map2k5,
Lman1, Eef1b2, Cox17, Mrpl17, Mylk3, Nap1l4, Mpc1, Kgd4, Mrps7, Guk1, Sln, Gatad2b, Dram2, Pdp1, Serf2, Mims1, Nrbp1, Cul3, Dst, Sms, Snw1, Abcf1, Macrod1, Habp4, Igfbp6,
Ldhb, Pgk1, Rnf114, Lix1l, Banf1, Ccr5, Fam162a, Sdhd, Pmpca, Cox7a2l, Khk, Rbpms2, Pgap6, Ttc13, Rps17, Myl3, Fam89b, Higd2a, Gnb1, Fos, Cox14, Bach1, Ybx1, Tpm2, Coa5,
Zfand6, Pmm2, Mrps23, Cd74, Hcfc1r1, Rai14, Hspa5, Prpf6, Psmd3, Map2k1, Odc1, Gbe1, Rps11, Dctn5, Mrpl45, Lamtor4, Sert1, Manbal, Fam120a, Hhatl, Nexn, Csde1, St3gal5, Ugp2, Dnpep,
Dus1l, Septin2, RT1-Da, Pkig, Pkp2, Tubb4b, Mrps16, Wsb2, Sirt5, Spink8, Plpp3, Acadvl, Acta1, C18h18orf32, Nptxr, LOC690109, Tsc22d1, Phospho1, Rpl39, Casq1
